PPARA ACTIVATION HUMAN GSE17251 CREEDSID GENE 501 UP
Homo sapiens, ChEA3 benchmark signatures

Content: genes that go up after a single transcription factor is knocked out, knocked down or overexpressed (GEO study)

Genes (322):
AADAC, ABCA1, ABCB4, ABCC2, ABCD2, ABCD3, ABCG2, ABHD8, ABLIM3, ACADM, ACADVL, ACBD4, ACKR3, ACOT12, ACSL1, ACSL3, ACSL5, ACSM3, AGPAT2, AKR1B1, AKR1B10, AKR1C1, ALAS1, ALDH3A1, AMIGO2,
ANGPTL1, ANGPTL4, APOA4, APOA5, APOL6, AQP3, AQP7, ARL4A, ARMC6, ARRDC4, ASPA, ATF7IP2, ATP2B4, AZIN1, C3P1, CCL15-CCL14, CCL16, CCL20, CCL3, CCL4, CD14, CDC42BPA, CDC6, CDK20, CDK3,
CEBPA, CEBPD, CHKA, COL1A2, COTL1, CPT1A, CPT2, CRACR2B, CREB3L3, CUX2, CXCL3, CYB5A, CYP1A1, CYP1A2, CYP1B1, CYP21A2, CYP2B6, CYP2C8, CYP3A4, CYP3A43, CYP3A5, CYP3A7, CYP4A11, CYP4A22, CYP4X1,
DCBLD1, DCUN1D3, DDI2, DDO, DIO1, DIRAS2, DLC1, DTX4, ECH1, EFNA1, EIF1AY, EIF3C, EIF4EBP2, ELOVL6, EPHB4, ERICH5, ERO1B, ETFDH, ETNPPL, FABP1, FABP3, FADS1, FAH, FAM222A, FAM223A,
FAM223B, FGF21, FHL1, FHL2, FICD, FUT1, GABRE, GADD45A, GALT, GAREM1, GCLM, GCOM1, GDPD1, GJB2, GK, GK3, GLIS2, GPAT3, GPX2, GRHL1, GUCD1, HADHA, HADHB, HILPDA, HMGCS2,
HMGN2P46, HMOX1, HSDL2, IFFO2, IFIT1, IFIT2, IFIT5, IL18R1, IL1B, IL6, IMPA2, INAFM2, INHBB, IQCH-AS1, IRF7, IRF8, ISCA1, ITGB6, JMY, KCNK6, KIF28P, KISS1R, KLF10, KLF11, KLF5,
KLRC1, KRT16, KRT23, LAMA4, LGI1, LIAS, LINC00260, LINC00525, LINC01093, LOX, LPCAT3, LRRC31, LTBP1, MAP3K14, MAP3K8, MAP4K3, MARS2, MBD4, MBL2, MCRIP2, MERTK, MFHAS1, MID1, MIR21, MLYCD,
MMD, MOSPD1, MRGPRF, MTARC1, MTHFD2, NFE2L2, NR1D2, NRIP1, OAS1, OASL, OR7E14P, OXSR1, PALS2, PANK1, PCK1, PCTP, PDK4, PEG3, PEX11A, PHKA2, PI4KB, PIR, PISD, PLD6, PLEKHA7,
PLEKHF1, PLIN1, PLIN2, PLIN4, PLXNA2, POR, PPARD, PPTC7, PRELID3B, PRODH2, PROX1, PRTFDC1, PTPRD-AS1, RAB30, RAP1GAP2, RAPGEF4, RARRES1, RBM24, RDH10, RDH16, RHOF, RSAD1, RTN4R, RWDD2A, SCHIP1,
SEC16B, SEC24D, SEMA3C, SERPINB9, SERPINB9P1, SGK2, SH2B3, SH3BGRL2, SHH, SLC13A5, SLC19A3, SLC20A1, SLC23A1, SLC25A20, SLC25A25-AS1, SLC25A33, SLC25A34, SLC25A42, SLC25A47, SLC27A2, SLC27A4, SLC29A3, SLC2A10, SLC30A10, SLC38A4,
SLC41A1, SLC4A4, SLC51B, SLC7A11, SLC7A5, SLC7A7, SMIM2, SMIM3, SMN2, SND1-IT1, SNX33, SOX7, SPATS2L, SPINT2, SRPX, SRXN1, ST6GALNAC4, STK39, STON2, SUCNR1, SULT1B1, SULT1E1, SULT2A1, SWI5, SYNPO,
SYT17, SYTL4, TBCEL, TBX15, TDO2, TGFA, THBS1, THRSP, TMCO6, TMEFF1, TMEM139, TMEM170B, TMTC1, TNFAIP2, TNFRSF1B, TNFRSF21, TOR3A, TRAF3IP2, TRAK1, TRIM16, TRIM25, TRIM55, TRMT13, TSKU, TTC7B,
TUBD1, TXNIP, UBD, UBE2QL1, UGP2, UTP20, VLDLR, VLDLR-AS1, VNN1, VSIG10L, VSTM2L, WFS1, XK, ZBED6, ZBTB21, ZBTB6, ZCCHC2, ZFAND2A, ZFAND6, ZNF354A, ZNF404, ZSCAN25
